GSE232836 2 V 1 MORPHINE MOUSE
Mus musculus, Enrichr library RummaGEO DrugPerturbations 2025

Study: GSE232836
Set type: genes differentially expressed after treatment with a drug or compound
Resource: https://rummageo.com/

Down-regulated or lower (13):
Ugt8a, Tmem278, Csf1r, Tmem98, Lamtor4, Trh, Olfml3, Cdc42ep1, Insc, Gatm, Gjb1, Chmp5, Hsp90b1
